Gene list: EHMT1
Species: Homo sapiens
Database: Harmonizome dataset LINCS L1000 CMAP CRISPR Knockout Consensus Signatures
Description: euchromatic histone-lysine N-methyltransferase 1. The protein encoded by this gene is a histone methyltransferase that is part of the E2F6 complex, which represses transcription. The encoded protein methylates the Lys-9 position of histone H3, which tags it for transcriptional repression. This protein may be involved in the silencing of MYC- and E2F-responsive genes and therefore could play a role in the G0/G1 cell cycle transition. Defects in this gene are a cause of chromosome 9q subtelomeric deletion syndrome (9q-syndrome, also known as Kleefstra syndrome). Alternative splicing results in multiple transcript variants. [provided by RefSeq, May 2014] (NCBI Entrez Gene Database, 79813)
Link: https://ncbi.nlm.nih.gov/gene/79813
Set type: gene perturbation
Association: gene-gene associations by differential expression of gene A following perturbation of gene B
Measurement: gene expression by L1000 assay

Increased expression (248):
HS2ST1, CXCL10, ANXA3, KRT14, TGM2, IFI27, ARPP19, IFITM2, KRT6A, GBP1, EPHB2, EGR1, SIRT3, C1QB, SERPINB2, C1QA, GGH, AIM2, CD163, DNAJA3, MSX1, KRT17, CHPT1, GJA1, AREG,
TTN, IFITM3, CXCL13, RPS6KA3, KANK1, ARAP2, TYMS, MAGEA3, TNNC1, MYBPC1, SLC2A5, GLUL, BASP1, DIO2, SPRR1B, HMOX1, KRT6B, CKM, IFITM1, CTSB, GPR37, MYL1, HOMER1, TENT5A, MAN2A1,
CSRP3, APOBEC3B, MMP12, WASHC4, MTUS1, SPRR2B, TNFSF10, GNAS, PI3, LMO2, NRCAM, MET, KLHL41, SATB2, KRT23, FOSB, SERPINB1, NUDT9, SMPX, LIF, CREB3L2, ID3, HLA-DPA1, CADM1, MACF1,
MYL6B, CAPN6, AHCYL1, IFI44, ACTA1, PLAGL2, HEY1, SNAP25, HP, MID1, MYH3, CD93, KLK6, FABP7, SPARCL1, IFIT3, MYO1C, SCARB2, MED13, KRT1, LIPG, PGAM1, ASAP1, RBFOX1, SPATS2L,
SRGN, IL33R, LCP1, PCLAF, ATP6V0E1, PURA, TACSTD2, CHST11, PDE4B, TPM3, CRK, FKBP1A, IFI44L, HELZ, CEACAM1, MBOAT7, ASXL2, SLC5A6, ACSL5, B2M, TNNI1, FZD6, MSRB2, SFN, OSBPL10,
SPRR1A, ADGRE1, MYL2, CD74, TMPRSS11E, SNAP23, CXCL2, S100A7, HOPX, SPRR3, PRKCB, SERPINB5, KIF5C, CHD9, NR2F2, YAP1, PON2, ISG20, PDLIM5, NBL1, CCL4, FXYD3, ARF3, KLK7, MYD88,
TNFRSF10B, GARS1, AQP4, ADAM19, CLDND1, TNNT1, PSMD10, OAS3, UBE4A, CPD, FKBP5, ACTC1, COL2A1, PSMD12, SLC7A11, KRT16, HSPA1A, BMAL2, SRSF1, ZBED2, ITGA6, RHOBTB3, OAS1, PUM2, CLEC2B,
TSPAN5, SLC26A2, PKIA, IL1RN, FN1, CTR9, TUG1, SELENOP, TIMM9, TLK2, PRKAR1A, HLA-DRA, CLOCK, CHRNA1, DCBLD2, STAM, SOX4, CSGALNACT1, NCOA1, CUX1, TNNC2, RPN2, THOC2, PSMB8, GNA15,
IFIT2, LSM5, GAD1, APOBEC3A, CD55, SPTSSA, CTH, CXCL1, MYL11, CXCL11, MRPL40, LYST, MAPK1, CYTL1, MYOZ2, ELMO1, ZNF106, IL6ST, SVIL, CRNN, RBKS, HBEGF, RTN2, STXBP6, GNG5,
DES, USP18, ST6GALNAC2, COL5A2, SPOP, MAPK14, TM9SF4, TBL1X, MRPS30, DNAJC13, CD53, MRTFB, XAF1, CCND2, ANAPC13, MYOF, CLIC3, NEK7, TM4SF1, S100P, NCF2, B4GALT5, REV3L

Decreased expression (249):
SSBP2, GAL, C2CD2, PRKAR2B, TOX3, NVL, ADIRF, UCHL1, ADH1B, ISYNA1, BPHL, THBS2, PLAAT3, HOXC6, FIS1, ARHGAP29, TUBB2A, BLNK, CD9, GREM1, ASS1, AMIGO2, SDC1, HLA-DQA1, SLC3A1,
BHLHE41, NELL2, PAPSS2, METRN, FBP1, NANOG, PDE9A, AEBP1, LIN28A, BEX4, CEBPA, SFRP4, TMT1A, HOXC10, PFKL, CPM, DEGS1, JCHAIN, ASPN, ECM2, DIPK1A, EPHX1, EEF1A2, TDRD12, ARMCX1,
CLEC3B, TSPAN1, CYB5A, SLC6A8, THBS1, ADO, TM7SF2, ZDHHC11, FASN, DPP4, CASP10, ITGA4, TIMP4, TMSB15A, DEPP1, GLDC, INSM1, TRIB2, DPYSL2, MFAP5, GAS6, CTSD, MLF1, CYP1B1, LEFTY1,
RTN1, MYBL1, ZNF217, CRISP3, ADIPOQ, SPRED2, LPAR1, TM4SF4, TFF1, PDGFRL, ESRP1, PPDPF, TXLNA, AZGP1, TMEM47, ANPEP, HTRA1, KCNS3, TUBB2B, UAP1, CXCL12, MDK, NPY1R, INA, ZSCAN18,
LITAF, TWIST1, FXYD2, SELENBP1, NID2, STEAP3, LMNA, CTSK, BEX1, CDH1, NFATC3, CYFIP2, SCGB2A2, SALL2, PNMA8A, JUND, POU2AF1, RFNG, KRT19, MICALL2, COL6A2, HCRT, PBLD, PTP4A2, DACT1,
HOXC4, CHRNA3, SPINT2, CTBP2, RAPSN, CDC20, CHRDL1, TPM2, FBXO11, ANXA4, DCLK1, G0S2, PLK1, TAGLN2, PECR, THY1, TUFT1, TUBB6, ELMO3, MYH11, AUTS2, FAM117A, CPT1A, SLC4A4, DDAH1,
TNFRSF17, COMP, IL7R, HDAC9, ZNF423, SLC44A4, OLFM4, DTX4, PTK2B, DCN, MXRA8, INSIG1, PRELP, MUC2, RAP1GAP2, GDF3, NEK2, RASA4, PCOLCE2, KRT20, SSPN, LTB, TMEM255A, SLC25A10, ANGPTL2,
NOTCH1, CALR, RETREG1, NR2F6, JAG2, CCR2, TMC5, SHOX2, PPP1R1A, MZB1, CRABP1, SLC2A4RG, SLC25A1, PDZK1IP1, TP53, GET1, CD1E, KIAA0930, IPO13, COL6A1, PDCD4, AKR7A3, RAB38, SRPX, KLRK1,
CIDEA, ANXA10, SERPINE2, PLLP, GPX4, CCL2, NUDT11, ARHGAP22, GAS1, AOX1, HABP2, LSR, AGTR1, FST, FBLN1, DEPTOR, CLGN, PDGFRB, POU5F1B, RPS6KA2, CD44, RARRES2, ADRA2A, PLN, LYN,
PSCA, IMPACT, PLAAT4, PEX11A, PLA2G4A, AHNAK2, CLIP2, SUPV3L1, MAB21L1, MGP, CDK9, EPS8, PDGFRA, RND2, DPYSL3, GUCY1A1, FGFR3, CD79A, ICA1, MAP7, TRAPPC6A, LHFPL6, SULF1, PLEKHM1
